Set: CDK19
Species: Homo sapiens
Database: Enrichr library LINCS L1000 CRISPR KO Consensus Sigs
Set type: genes differentially expressed after knockdown, knockout, mutation or overexpression of the named gene
Resource: https://maayanlab.cloud/sigcom-lincs/#/Download

Up-regulated or higher (246):
OSBPL1A, LAPTM4B, ERMP1, CD58, QPRT, CDH3, CITED2, GALNT6, ATF3, B3GNT2, KLF6, CD34, CCND2, L1CAM, ITM2C, EIF3A, CA12, MYLIP, ABLIM1, TRAF3IP2, VAT1, SULT1C2, PUF60, AGAP1, CCNL1,
IFI27, MATN2, ADM, CTSA, ZBTB38, IGSF1, PILRB, GAL, TPBG, CRABP2, SPATA20, RAB11FIP1, GSDME, OXTR, ABHD4, GPC3, DEFA4, MMP8, DNAJA3, RBMS1, C3, AKR1C1, HSPB1, THBS4, MAST4,
DHDDS, SMAD3, ANKRD11, VWA5A, TP53I3, ADAM10, NLRP2, ADA, MS4A3, PCBP1, ZNF281, AKR1C3, TDRD7, QPCT, PGGHG, PRUNE2, ACTN1, INPP4B, P4HA2, LYN, WT1, CXCL14, TRIB3, BRD4, SELENOP,
CSNK1E, RETREG1, IRF7, LGALS3, CGA, SYBU, FAM110B, ADGRG2, IFI44L, AHNAK2, CAST, CALML5, YBX3, DSP, CA2, MKNK1, IER5, ADGRE5, COL4A6, MAN2A1, TEX10, PAM, CTSV, TNIK, ELANE,
MPO, HSPB8, TRMT1, IL6R, SPRY2, SLC67A1, ECM1, CTDSPL, TGFBR3, OAS3, LPAR1, CHD7, ETV1, ELL2, SPATS2L, RRAGD, SPRED2, TBC1D9B, TMEM135, IFIT1, ASPH, KLK5, DPP8, RET, CPM,
CTSC, DMAC2L, ATP6V1G1, SERPINI1, S100P, MCAM, ASS1, NVL, BST2, FNBP1, SERPINB2, RIPK2, IL1A, LYPD1, PKP2, SDC4, KDM3A, PLIN2, AHCYL1, HSPA6, APOA1, PLAAT3, SETD5, TUBA4A, BPI,
STX3, G0S2, ACOX2, CXADR, MAP7, SCNN1A, CPSF1, SCG5, RAB38, CREG1, CLC, AZU1, EGR1, TENT5A, RRAGC, INSR, HBB, IFIT3, RNASE3, RAB9A, FRS2, EPPK1, ID2, TFRC, BEX1,
EMX2, STK26, OLFML2A, HTATIP2, COG2, GPER1, BEX4, GADD45A, CAMK2N1, L1TD1, CRYAB, AMPD3, DUSP6, MGLL, MLXIP, PCNA, SLC27A2, ASCL1, LGALS3BP, STAT1, MBP, MX1, SST, CFB, CCN3,
DGAT1, SPRY1, MVP, ABCG2, ESRP1, HSPA1A, AK4, TP53BP2, CLDN10, SCG2, DDIT3, ZMYND8, TRIP6, MAPK13, SLC2A5, SAMD4A, DDX21, RBPMS, MYRF, MNAT1, AHSA1, DENND2D, TUBB2A, S100A14, AKR1C2,
PRG2, PXDN, TUBB2B, SHTN1, HMGA2, GAB2, GPC4, PIEZO2, DNAJB6, BSPRY, UCHL1, RAB32, RNF44, INAVA, NRIP1, ME2, HOMER3, TCTA, CHGB, KRT18, IPO13

Down-regulated or lower (246):
ABHD10, ACAT2, ACTR3B, ADAMTS1, AKAP7, ALCAM, ALDH1A1, ALOX5, AMD1, ANGEL2, ANP32E, AP2S1, APIP, APOL1, APPBP2, AREG, ARG2, ASPN, ATG16L1, ATP6V0E2, ATP8A1, BACH2, BASP1, BHMT, BMI1,
BNIP3, BNIP3L, C4BPA, CALD1, CASP2, CCDC92, CCL18, CCL5, CCR2, CD1C, CD2, CD200, CD48, CD93, CD96, CDH11, CDK19, CDKN1B, CDKN2A, CDKN2C, CEP170, CETN2, CHN1, CHSY1, CIAPIN1,
CLEC10A, CLEC4A, CLEC7A, CLIC3, COL10A1, COL11A1, COL5A2, COL6A3, COPS7A, CP, CRIP2, CRYBG1, CSF2RB, CSGALNACT1, CTNNAL1, CXCR4, CYP1B1, CYP2C9, CYP39A1, DCN, DCXR, DOCK4, DPY19L1, DPYD, EFEMP1,
EFNB3, EIF1AY, EIF5A, ELK3, FAM171A1, FBLN1, FCER1A, FCGR2B, FCN3, FGFR3, FGL2, FMO3, G3BP2, GALNT11, GIMAP4, GIMAP6, GLUD1, GLUL, GNE, GNG11, GPD1L, GPRASP1, GPX2, GSTM3, GTF2H5,
HGD, HLA-DOB, HLA-DPA1, HLA-DRA, HLF, HMGB2, HSD11B1, HSD17B6, ICAM2, ID1, IDO1, IFT57, IGF1, IGFBP1, IGFBP4, IGFBP5, IGFBP6, IGSF6, IL7R, ITGBL1, JCHAIN, KDM5D, KLHDC10, KLK2, KLK3,
KLRB1, KRT13, KRT15, KRT17, LDB2, LDLRAD4, LEF1, LEPR, LGR5, LMNB1, LMO4, LPAR6, LRRC17, LSM5, LYZ, LZTFL1, MACROD1, MAD2L1, MCUB, MEX3D, MGP, MLF1, MMP1, MMP12, MMP7,
MPPED2, MT1E, MTMR1, MYH10, NDNF, NDRG3, NDUFA5, NEK2, NMT2, NMU, NNMT, NR2F1, NSF, NUCKS1, NUDT1, NUPR1, PCP4, PDE4B, PDGFA, PDLIM4, PDZRN3, PEBP1, PENK, PHF20, PHTF2,
PI3, PID1, PKIA, PLAC8, POU2AF1, PPP1R3C, PPP2R3C, PPP3CA, PRKCA, PRMT1, PRPS1, PSRC1, R3HDM4, RAB22A, RDH11, RGCC, RGS4, RPA3, RPS4Y1, RTN1, S100A2, SCGB1A1, SDC1, SERPINA7, SERPINB9,
SERPINF1, SFTPD, SIK1, SLC1A1, SLC22A1, SLC25A15, SLC37A4, SLC44A4, SLCO1B3, SMARCA1, SNRNP40, SNX10, SORD, SPOCK1, SPOP, SRGN, ST6GALNAC2, STEAP1, STK39, SUB1, TAGLN, TARDBP, TBC1D9, TCAF1, TFF1,
TFF3, TGM2, THBS1, TMEM158, TPI1, TRAPPC3, TRIM37, TRPS1, TTC19, UGT2B28, USP7, VAV3, WDR19, WIF1, WTAP, XPNPEP1, ZBTB18, ZBTB20, ZEB1, ZNF185, ZNF652
